LJP006 HEPG2 24H-QL-XII-47-0.12
Homo sapiens, Enrichr library LINCS L1000 Chem Pert

Set type: genes differentially expressed after treatment with a drug or compound
Resource: https://clue.io/

Up-regulated or higher (37):
AAK1, ADAMTS1, ADGRE5, AKAP12, ALDH1A1, ANXA10, BMERB1, CA12, COL4A5, COL6A3, DARS1, DPP8, FHL2, GOLGA8A, GREM1, ISG20, ITGA6, KLF4, LPXN, LRRFIP1, MBNL1, MECOM, MUC4, OXA1L, PDLIM5,
PLOD2, RFX5, RGCC, RGS4, SAT1, SOX4, SQOR, TFF1, TGM2, TMEM87A, VEGFA, XIST

Down-regulated or lower (90):
ALDH4A1 B3GNT1 BIRC5 C5 CCNA2 CD24 CDC6 CDK1 CEBPA CELSR2 CENPU CHEK2 CHST15 CLU COL4A3 CPA3 CRISP3 CRYAB CSRP2 CYP51A1 DAPK1 DBI DDX3Y DEFB1 DHCR24
DHCR7 DHRS2 DTL EBP EIF1AY EZH2 FABP7 FDFT1 FEN1 GALNT3 GATM GDPD5 GINS2 GPX3 HMGCS1 ID1 IDI1 IGKC IGKV1-5 IGL IGLL3P IMPA2 JCHAIN KCNJ16 KIF18B
KLK10 KLK11 KLK7 KRT14 KRT5 LGR5 LIG1 MAP7 MATN2 MCM5 MSMO1 NPC2 NRCAM PDZD2 PEBP1 PECR PHGDH PON3 PRKD3 QPRT RANBP1 RRM2 S100A2 S100A7 SCD
SCGB1D2 SCGB2A1 SGCB SKP2 SLPI SPON1 STMN1 TACSTD2 TAGLN TBC1D9 TMEM97 TOP2A TYMS UCP2 UGT2B28
